Organism: Homo sapiens
Source: CM4AI KOLF21J CRISPRi Gene Perturbation Atlas, Harmonizome

Up-regulated genes (218):
ABCB11, ADCY3, AFTPH, ALDOA, ALPG, AMDHD1, AMFR, ANGPTL8, ANKRD30A, ANKRD34A, ANO6, ARF6, ARHGEF3, ASB11, ATAD1, ATP13A5, AWAT2, BANF2, BDKRB1, BIVM, BNC1, BTNL9, C1orf141, C1orf202, C2orf66,
C8orf90, C9, CAPSL, CATSPER3, CCDC197, CCDC61, CCDC9B, CDC42BPG, CELA3A, CELF3, CES5A, CHAD, CHST5, CIBAR2, CLDN1, CLEC18A, COASY, COQ9, CSAG1, CST11, CTAG1B, CYP26C1, DNAI2, DNAL4, EBI3,
EPX, FAM13A, FAM167A, FAM3D, FAM81B, FBXO28, FDFT1, FGF6, FGF7, FOLR2, FRK, GAL3ST2, GALNT5, GDF7, GFOD1, GJA3, GLRA3, GLUD2, GML, GPR150, GPR26, GPR6, GPR85, H3-5, HHIPL2,
HIVEP3, HLA-DRB5, HRAS, IBSP, IFT88, IL33, IL6, INSRR, IRAG2, ISL1, ITM2A, KCNK12, KCNK3, KISS1, KLK11, KLRK1, KRT23, KRTAP13-4, LANCL3, LAT, LEKR1, LHX5, LILRB3, LIPK, LMBRD1,
LMOD3, LOC124901449, LOC124903317, LORICRIN, LRRC19, LRRC24, LRRC46, LYVE1, LYZ, MAEL, MAP3K19, MCCD1, MKRN2OS, MS4A15, MS4A6E, MSANTD5, MT3, MUC7, MYBPC1, NDUFA5, NEUROD1, NMUR1, NNMT, NOG, NOTUM,
NOX1, NPHS2, NR5A1, NT5C1A, NUDT8, NUTM2B, OR10A2, OR13G1, OR4D9, OR4E2, OR8J1, OSER1, PATE2, PAX8, PAX9, PCDHB8, PDCD1LG2, PGM2, PGR, PHOX2A, PLD6, PLG, POLDIP3, PPEF2, PPP1R14D,
PPP1R27, PRDM12, PROK1, PSMA8, PSMB2, PTHLH, PYCR1, RAB18, RABGAP1L, RAET1G, RDX, REPIN1, RFC4, RHOXF2B, RPP25, RSPH10B, SACM1L, SAG, SARDH, SCEL, SCGB1A1, SCN7A, SEH1L, SETX, SLC17A2,
SLC17A8, SLC22A7, SLC45A2, SLC6A18, SOX1, SPATA4, SPRY1, SSTR1, STMND1, STOML3, STRC, SULT1E1, SYCP3, TAS2R41, TAS2R5, TBC1D3B, THAP3, THBD, TLL2, TMEM132A, TMEM86B, TPSD1, TRADD, TREX2, TSC22D1,
TTC9C, TYROBP, UGGT1, UGT2B7, ULBP1, ULBP2, UROC1, VPS9D1, WDR24, WDR89, ZAP70, ZAR1L, ZBTB20, ZNF257, ZNF593OS, ZNF684, ZNF831, ZNF98

Silenced gene: SMAD9
